Organism: Homo sapiens
Source: Harmonizome dataset Carcinogenome Chemical Perturbation Carcinogenicity Signatures
Set type: small molecule perturbation
Association: gene-small molecule perturbation associations by differential expression of gene following small molecule perturbation
Measurement: gene expression by L1000 assay

Increased expression (20):
- KLHL21 (kelch like family member 21)
- SPAG4 (sperm associated antigen 4)
- PPARG (peroxisome proliferator activated receptor gamma)
- TBX2 (T-box transcription factor 2)
- ACAA1 (acetyl-CoA acyltransferase 1)
- RRS1 (regulator of ribosome synthesis 1)
- ANO1 (anoctamin 1)
- GPATCH8 (G-patch domain containing 8)
- CCNA1 (cyclin A1)
- STIMATE (STIM activating enhancer)
- ECD (ecdysoneless cell cycle regulator)
- NOL9 (nucleolar protein 9)
- IDE (insulin degrading enzyme)
- CRELD2 (CRELD disulfide isomerase 2)
- MSRA (methionine sulfoxide reductase A)
- AGL (amylo-alpha-1,6-glucosidase and 4-alpha-glucanotransferase)
- DYRK3 (dual specificity tyrosine phosphorylation regulated kinase 3)
- MICA (MHC class I polypeptide-related sequence A)
- FIS1 (fission, mitochondrial 1)
- FAM13A (family with sequence similarity 13 member A)

Decreased expression (21):
NT5DC2, SLC7A5, GDF15, HS2ST1, STUB1, ATF5, VAT1, ENOPH1, CHMP4B, DNAJB6, RALA, TUBB6, MTERF3, SLC5A6, PPP2R5E, S100A8, PSMB8, CDC20, RBM12B, STXBP2, NFKBIA

Gene list: CRCGN017_MCF10A.WT.HP_24H:G05
1,1-dichloroethane 32.48 um perturbation at 24 h in MCF10A.WT.HP (Carcinogenome)
